Organism: Homo sapiens
Source: Harmonizome dataset CM4AI KOLF21J CRISPRi Gene Perturbation Atlas
Set type: gene perturbation
Association: gene-gene perturbation associations by differential expression of gene A following perturbation of gene B
Measurement: gene expression by RNA-seq

Increased expression (231):
VEGFD, CDH22, LYNX1, USH1G, CPA2, ELFN2, FAM131C, C4orf33, ACKR3, MT1H, BEAN1, ABCB11, GPER1, P2RX1, SDSL, RUFY4, MSX1, GAPDHS, THSD1, SPANXC, ABLIM3, GUCY1A1, EDAR, FGF22, TRIM60,
PCDHB10, FPR1, PTPRQ, FOXD1, ACOT1, ATP13A5, ISM2, SPDYE6, PROKR1, AKR7L, CTRL, TMEM217, CRIP2, SIX6, KIF2B, FOXJ1, HEPHL1, B3GNT9, ZAP70, C9orf152, TNFSF4, SERPINA10, LRRTM1, BTN1A1, SLC35G6,
GPR151, UPB1, MRPL53, LRG1, TRIM73, CHRNB3, VSX2, LOC107986837, MYOCOS, DERPC, CFAP65, GNGT2, SPATS1, BGN, ZAR1, RAG2, TAFA3, TERB1, H2BW2, CATSPERH, FAM90A11, MAP3K4-AS1, C1orf232, H2BK1, OR52P1,
GLYATL1B, UBE2L5, YIPF7, SPEM1, ELOVL3, KLRF1, RSPH14, TLR6, TACSTD2, SIM2, PLAAT2, AXDND1, MAG, INSRR, S100G, ALG10B, OR2T8, FMO2, TREX2, MIOX, SPATA22, CSAG3, CNTN3, HAL, FAM43B,
RGSL1, ENTPD3, VWA3B, IL1A, P2RX3, LRRK2, ITGAX, C8B, FAM25A, ADIRF, PSORS1C1, CMPK2, PIK3C2G, SLC4A1, TBPL2, CDH10, NXNL1, HCRT, IGFBP7, CTAGE9, NIM1K, GAB4, C2orf66, KCNK4, SEMG1,
ADAM8, GP1BB, EXTL1, F2RL3, FCRLB, NTN5, WBP2NL, GPRC5D, SOX30, OR51I2, WFDC11, CCDC70, RASGRF1, OR52N4, TAS2R41, GRM6, SEZ6L, BTBD16, CRTAM, POTEI, WNT4, TMEM31, CETP, SLCO1C1, PRTN3,
RGS4, TGM5, MSMP, TSPAN16, KLHDC1, PRSS37, ALS2CL, EXOSC2, XTBD1, MAGT1, NEMF, EVI5, ZNF571, SCPEP1, VTA1, SLC3A2, TVP23B, MTPAP, RPL39L, RAI2, GUCA1A, TEAD4, ZNF285, C16orf86, FMO1,
GPR20, CPLX2, ZNF587, C22orf39, TMEM254, OR56A4, CDC20, HPX, MEP1B, BRINP1, FMC1, TSNAX, CCDC91, GMIP, PKNOX1, MCM8, RPS18, RAC1, NT5DC1, EPCIP, CLEC4C, GRHL3, SRI, SIPA1L1, RIC8A,
ATE1, BRIP1, BLZF1, AP1AR, MRPL44, MARCKS, MAGOHB, MT1X, EIF3M, SH3GLB2, UNC13B, NRF1, PLA2G3, CIAO2B, ZBTB7C, CTCFL, ATP5F1D, TPGS2, TPRKB, TAFA5, MMP25, TRPC1, CSK, SNX25, THOC5,
COQ3, FAF2, IFT22, FLOT1, ZNF322, GBA2

Decreased expression (105):
- LINC02762 (long independently transcribed non-coding RNA 2762)
- CRYAB (crystallin alpha B)
- VENTX (VENT homeobox)
- LAMA4 (laminin subunit alpha 4)
- BCO2 (beta-carotene oxygenase 2)
- CRHR2 (corticotropin releasing hormone receptor 2)
- FDXACB1 (ferredoxin-fold anticodon binding domain containing 1)
- LOC105378220
- ITIH6 (inter-alpha-trypsin inhibitor heavy chain family member 6)
- DEFB131B (defensin beta 131B)
- TGM1 (transglutaminase 1)
- TRPM2 (transient receptor potential cation channel subfamily M member 2)
- ADM5 (adrenomedullin 5 (putative))
- TULP2 (TUB like protein 2)
- SLC24A5 (solute carrier family 24 member 5)
- FZD9 (frizzled class receptor 9)
- MYL3 (myosin light chain 3)
- IL17RE (interleukin 17 receptor E)
- RLN1 (relaxin 1)
- TRPC7 (transient receptor potential cation channel subfamily C member 7)
- RASD1 (ras related dexamethasone induced 1)
- NPIPB7 (nuclear pore complex interacting protein family member B7)
- SAMD14 (sterile alpha motif domain containing 14)
- UTS2 (urotensin 2)
- ZNF597 (zinc finger protein 597)
- MUC6 (mucin 6, oligomeric mucus/gel-forming (gene/pseudogene))
- HYAL1 (hyaluronidase 1)
- PROB1 (proline rich basic protein 1)
- OPRL1 (opioid related nociceptin receptor 1)
- RAB3IL1 (RAB3A interacting protein like 1)
- CEL (carboxyl ester lipase)
- AQP7 (aquaporin 7)
- CCNA1 (cyclin A1)
- MUC4 (mucin 4, cell surface associated)
- PLA2G2A (phospholipase A2 group IIA)
- F10 (coagulation factor X)
- GRIN3A (glutamate ionotropic receptor NMDA type subunit 3A)
- GGACT (gamma-glutamylamine cyclotransferase)
- NFATC2 (nuclear factor of activated T cells 2)
- MZB1 (marginal zone B and B1 cell specific protein)
- RTBDN (retbindin)
- FBXO4 (F-box protein 4)
- BOP1 (BOP1 ribosomal biogenesis factor)
- PILRA (paired immunoglobin like type 2 receptor alpha)
- BMPER (BMP binding endothelial regulator)
- SNX32 (sorting nexin 32)
- PABPC1 (poly(A) binding protein cytoplasmic 1)
- HACD3 (3-hydroxyacyl-CoA dehydratase 3)
- TUSC1 (tumor suppressor candidate 1)
- ZNF677 (zinc finger protein 677)
- EFNB1 (ephrin B1)
- YJU2 (YJU2 splicing factor homolog)
- AFF2 (ALF transcription elongation factor 2)
- RNPC3 (RNA binding region (RNP1, RRM) containing 3)
- MCRIP2 (MAPK regulated corepressor interacting protein 2)
- NCOA5 (nuclear receptor coactivator 5)
- FZD8 (frizzled class receptor 8)
- GLCCI1 (glucocorticoid induced 1)
- SACK1F (scaffolding CK1 anchoring protein F)
- DROSHA (drosha ribonuclease III)
- CD99L2 (CD99 molecule like 2)
- GDI2 (GDP dissociation inhibitor 2)
- DCX (doublecortin)
- SERPINI2 (serpin family I member 2)
- TMEM220 (transmembrane protein 220)
- OXSM (3-oxoacyl-ACP synthase, mitochondrial)
- PAQR9 (progestin and adipoQ receptor family member 9)
- CCDC63 (coiled-coil domain containing 63)
- BEND5 (BEN domain containing 5)
- WDR82 (WD repeat domain 82)
- NR1D2 (nuclear receptor subfamily 1 group D member 2)
- TXNRD3 (thioredoxin reductase 3)
- NALCN (sodium leak channel, non-selective)
- KIF20B (kinesin family member 20B)
- ZNF385B (zinc finger protein 385B)
- C11orf96 (chromosome 11 open reading frame 96)
- IFNGR1 (interferon gamma receptor 1)
- INSC (INSC spindle orientation adaptor protein)
- ASB16 (ankyrin repeat and SOCS box containing 16)
- SLC5A10 (solute carrier family 5 member 10)
- CA4 (carbonic anhydrase 4)
- DPP9 (dipeptidyl peptidase 9)
- SIRT4 (sirtuin 4)
- CENATAC (centrosomal AT-AC splicing factor)
- NAA25 (N-alpha-acetyltransferase 25, NatB auxiliary subunit)
- POC1A (POC1 centriolar protein A)
- CIRBP (cold inducible RNA binding protein)
- ORMDL1 (ORMDL sphingolipid biosynthesis regulator 1)
- RUNX1 (RUNX family transcription factor 1)
- CLPX (caseinolytic mitochondrial matrix peptidase chaperone subunit X)
- SH3KBP1 (SH3 domain containing kinase binding protein 1)
- TGDS (TDP-glucose 4,6-dehydratase)
- SFRP2 (secreted frizzled related protein 2)
- CES2 (carboxylesterase 2)
- NDC80 (NDC80 kinetochore complex component)
- FYCO1 (FYVE and coiled-coil domain autophagy adaptor 1)
- SIK3 (SIK family kinase 3)
- H4C9 (H4 clustered histone 9)
- RIT1 (Ras like without CAAX 1)
- GMPR (guanosine monophosphate reductase)
- LAMTOR4 (late endosomal/lysosomal adaptor, MAPK and MTOR activator 4)
- DOCK6 (dedicator of cytokinesis 6)
- LCORL (ligand dependent nuclear receptor corepressor like)
- TSACC (TSSK6 activating cochaperone)
- ZNRF3 (zinc and ring finger 3)

Gene set: IPO4
importin 4.  (NCBI Entrez Gene Database, 79711)
